Gene set: lactobionic acid-4950
Species: Homo sapiens
Database: Harmonizome dataset CMAP Signatures of Differentially Expressed Genes for Small Molecules
Set type: small molecule perturbation
Association: gene-small molecule associations by differential expression of gene following small molecule perturbation
Measurement: gene expression by microarray

Increased expression (98):
ACSL5, AGT, AK2, ALDH7A1, ANKRD2, ANXA2P3, ARHGAP28, ATAT1, BLTP1, BMP5, CAVIN1, CCL21, CD58, CDH8, CEP250, CNOT9, CRMP1, DUSP6, EDA, EHBP1L1, ELAVL2, ENOX2, FBXL8, FLJ11292, FMO5,
FRAS1, GABBR2, GADD45GIP1, GBP1, GNL3L, GRPR, GSPT1, HERC5, HGFAC, HMG20B, HOXD11, IGHM, INO80D, IRF4, KCNIP1, KCNJ5, KIF1C, KLHDC8A, KRT32, LAMP3, LOC100131532, LTBP2, MORC1, MS4A1, N4BP1,
NAA80, NEUROD1, NOS1, NTF3, ODAD2, PARD3, PDPR, PGR, PLCB1, POPDC3, QPCTL, REM1, RGS12, RIMS2, RPLP2, RPS6KA2, RSU1, RTEL1, RUNX1, SAYSD1, SERPINA5, SGCD, SKP2, SLC2A1, SMC4,
SPHK2, STATH, TAS2R1, TBX6, TEP1, TLR5, TMEFF1, TPMT, TRA2A, TRD, TRIO, TRIP11, UBE2I, USP22, VWA5A, WDR55, YIF1B, ZBTB43, ZNF10, ZNF518A, ZNF589, ZNF609, ZNF711

Decreased expression (98):
- DNMT3A (DNA methyltransferase 3 alpha)
- WDR62 (WD repeat domain 62)
- ZNF442 (zinc finger protein 442)
- IFI6 (interferon alpha inducible protein 6)
- VPS50 (VPS50 subunit of EARP/GARPII complex)
- LHX6 (LIM homeobox 6)
- ACSL4 (acyl-CoA synthetase long chain family member 4)
- IFI27 (interferon alpha inducible protein 27)
- PRR7 (proline rich 7, synaptic)
- CHST11 (carbohydrate sulfotransferase 11)
- ATG9A (autophagy related 9A)
- APOBEC3B (apolipoprotein B mRNA editing enzyme catalytic subunit 3B)
- FRK (fyn related Src family tyrosine kinase)
- CBY1 (chibby 1, beta catenin antagonist)
- GFPT2 (glutamine--fructose-6-phosphate transaminase 2)
- TAF15 (TATA-box binding protein associated factor 15)
- VLDLR (very low density lipoprotein receptor)
- ACTL8 (actin like 8)
- AMT (aminomethyltransferase)
- CHST7 (carbohydrate sulfotransferase 7)
- NT5DC3 (5'-nucleotidase domain containing 3)
- STK16 (serine/threonine kinase 16)
- CBL (Cbl proto-oncogene)
- ALDH4A1 (aldehyde dehydrogenase 4 family member A1)
- WFDC2 (WAP four-disulfide core domain 2)
- PDE6B (phosphodiesterase 6B)
- TGFBRAP1 (transforming growth factor beta receptor associated protein 1)
- CLPP (caseinolytic mitochondrial matrix peptidase proteolytic subunit)
- GDAP1 (ganglioside induced differentiation associated protein 1)
- ERN2 (endoplasmic reticulum to nucleus signaling 2)
- CISH (cytokine inducible SH2 containing protein)
- DNAJC24 (DnaJ heat shock protein family (Hsp40) member C24)
- TRIM21 (tripartite motif containing 21)
- SLC47A1 (solute carrier family 47 member 1)
- GALK1 (galactokinase 1)
- CHMP7 (charged multivesicular body protein 7)
- RAC3 (Rac family small GTPase 3)
- PGP (phosphoglycolate phosphatase)
- TBC1D17 (TBC1 domain family member 17)
- MRM1 (mitochondrial rRNA methyltransferase 1)
- OAS3 (2'-5'-oligoadenylate synthetase 3)
- XRCC3 (X-ray repair cross complementing 3)
- MOSPD3 (motile sperm domain containing 3)
- PEX26 (peroxisomal biogenesis factor 26)
- MINDY1 (MINDY lysine 48 deubiquitinase 1)
- STX1A (syntaxin 1A)
- PISD (phosphatidylserine decarboxylase)
- IRAK4 (interleukin 1 receptor associated kinase 4)
- DYRK4 (dual specificity tyrosine phosphorylation regulated kinase 4)
- PTPRU (protein tyrosine phosphatase receptor type U)
- PMCH (pro-melanin concentrating hormone)
- ACTG2 (actin gamma 2, smooth muscle)
- AHDC1 (AT-hook DNA binding motif containing 1)
- TCTA (T cell leukemia translocation altered)
- GALNT12 (polypeptide N-acetylgalactosaminyltransferase 12)
- ARHGAP10 (Rho GTPase activating protein 10)
- MPI (mannose phosphate isomerase)
- PRSS16 (serine protease 16)
- FBXL15 (F-box and leucine rich repeat protein 15)
- SLC12A5 (solute carrier family 12 member 5)
- PIGZ (phosphatidylinositol glycan anchor biosynthesis class Z (Gwada blood group))
- CLDN15 (claudin 15)
- CNPY3 (canopy FGF signaling regulator 3)
- EMSY (EMSY transcriptional repressor, BRCA2 interacting)
- SCGB2A2 (secretoglobin family 2A member 2)
- SLC35C1 (solute carrier family 35 member C1)
- UPK3B (uroplakin 3B)
- IFNAR1 (interferon alpha and beta receptor subunit 1)
- SLC12A7 (solute carrier family 12 member 7)
- ANKZF1 (ankyrin repeat and zinc finger peptidyl tRNA hydrolase 1)
- MFAP2 (microfibril associated protein 2)
- USP18 (ubiquitin specific peptidase 18)
- FAM204A (family with sequence similarity 204 member A)
- ZNF37BP (zinc finger protein 37B, pseudogene)
- CEBPA (CCAAT enhancer binding protein alpha)
- FBXL6 (F-box and leucine rich repeat protein 6)
- CDK3 (cyclin dependent kinase 3)
- RASSF1 (Ras association domain family member 1)
- CHKB (choline kinase beta)
- SLC35F5 (solute carrier family 35 member F5)
- ALKBH4 (alkB homolog 4, lysine demethylase)
- SLC38A12 (solute carrier family 38 member 12)
- CABYR (calcium binding tyrosine phosphorylation regulated)
- DDX54 (DEAD-box helicase 54)
- FUT1 (fucosyltransferase 1 (H blood group))
- RANGRF (RAN guanine nucleotide release factor)
- ZNF573 (zinc finger protein 573)
- JUNB (JunB proto-oncogene, AP-1 transcription factor subunit)
- SMPDL3B (sphingomyelin phosphodiesterase acid like 3B)
- ADCY6 (adenylate cyclase 6)
- ZMAT5 (zinc finger matrin-type 5)
- ENTPD7 (ectonucleoside triphosphate diphosphohydrolase 7)
- RECQL4 (RecQ like helicase 4)
- SLC20A2 (solute carrier family 20 member 2)
- TRAPPC2 (trafficking protein particle complex subunit 2)
- DEAF1 (DEAF1 transcription factor)
- SIX1 (SIX homeobox 1)
- IFT140 (intraflagellar transport 140)
